BRD-K13673853
Homo sapiens, Harmonizome dataset LINCS L1000 CMAP Chemical Perturbation Consensus Signatures

Set type: small molecule perturbation
Association: gene-small molecule associations by differential expression of gene following small molecule perturbation
Measurement: gene expression by L1000 assay

Increased expression (46):
CDC20, LYN, COPB2, MEF2C, HOXA5, EDEM1, ERMAP, KLF1, TNIP1, ELOVL1, CSNK1G3, TAL1, MAP4K4, PARP11, TSPO2, ACOXL, MSX2, MS4A1, AMMECR1, HOXA2, RPSA, TMCC2, SHROOM2, TRIM58, ZDHHC3,
TET3, GNB1, TCF4, GYPA, UBXN6, SPTA1, MXI1, ST14, SLC2A1, AHSP, DTX4, PRKCZ, FARSA, ANKRD26, RRP12, CHIA, EPB42, WBP4, SLC6A8, ROS1, CAMK2N1

Decreased expression (35):
- ENOSF1 (enolase superfamily member 1)
- RPS4Y1 (ribosomal protein S4 Y-linked 1)
- UNG (uracil DNA glycosylase)
- MSH6 (mutS homolog 6)
- DLD (dihydrolipoamide dehydrogenase)
- PLK1 (polo like kinase 1)
- HSD17B10 (hydroxysteroid 17-beta dehydrogenase 10)
- LUC7L3 (LUC7 like 3 pre-mRNA splicing factor)
- ZIC1 (Zic family zinc finger 1)
- PHB1 (prohibitin 1)
- PLA2G4A (phospholipase A2 group IVA)
- DMXL2 (Dmx like 2)
- ATP5PF (ATP synthase peripheral stalk subunit F6)
- TCEAL2 (transcription elongation factor A like 2)
- DHX35 (DEAH-box helicase 35)
- MOGAT2 (monoacylglycerol O-acyltransferase 2)
- MAT2A (methionine adenosyltransferase 2A)
- NDUFB3 (NADH:ubiquinone oxidoreductase subunit B3)
- SLC75A1 (solute carrier family 75 member 1)
- PNISR (PNN interacting serine and arginine rich protein)
- MRPL36 (mitochondrial ribosomal protein L36)
- DNAJB6 (DnaJ heat shock protein family (Hsp40) member B6)
- SNF8 (SNF8 subunit of ESCRT-II)
- PPP1R11 (protein phosphatase 1 regulatory inhibitor subunit 11)
- CLCA1 (chloride channel accessory 1)
- APBB2 (amyloid beta precursor protein binding family B member 2)
- INKA2 (inka box actin regulator 2)
- RIC8B (RIC8 guanine nucleotide exchange factor B)
- PLSCR4 (phospholipid scramblase 4)
- APOBR (apolipoprotein B receptor)
- HCK (HCK proto-oncogene, Src family tyrosine kinase)
- PART1 (prostate androgen-regulated transcript 1)
- DENR (density regulated re-initiation and release factor)
- QTMAN (queuosine-tRNA mannosyltransferase)
- GPR19 (G protein-coupled receptor 19)
